Gene list: Chloramphenicol-1500 mg/kg in CMC-Rat-Kidney-5d
Species: Rattus norvegicus
Database: Enrichr library DrugMatrix
Set type: genes differentially expressed in rat or human cells and tissues after a compound
Resource: https://ntp.niehs.nih.gov/drugmatrix/

Up-regulated or higher (295):
Shmt2, Kifc1, Sult1c2a, Wwc2, Uhrf2, Prps1, Papss1, Hadh, Srsf5, Vps29, Mrps9, Slc25a36, Ephx2, Ptpro, Cpt1a, Prdx1, Gtf2b, Alb, Eif5b-ps1, Slc25a45, Sat2, Ap2m1, Atp6v1c1, Glod5, Lamtor1,
Abhd8, Ostf1, Slc22a12, Serpina3c, Hikeshi, Tmed4, Atp1b1, Cert1, Abat, Pnpt1, Bola3, Galnt11, Mrpl28, Akr7a3, Abi1, Lias, Sostdc1, Sccpdh, Mtmr6, Smco4, Bltp1, Chchd3, Dram2, Pgrmc1, Nherf1,
Lypla1, Plpbp, Vps25, Entpd4, Polr2g, Rbpms2, Adi1, Crtap, Ubr5, Kcna2, Cox19, Acaa1b, Ndufv2, Selenop, Cept1, Cisd3, Taf11, Mtarc2, Mrfap1, Rab3ip, Mcrip2, RGD1561181, Laptm4b, Cyp4a8, Rbbp7,
Abcc4, Timm10, Ehhadh, Me1, Dek, Apoe, Aspg, Sdhb, Pole4, Ccng1, Pxmp4, Gars1, Rdm1, Cdc42, Sft2d1, Arpin, Strip1, Cbfb, Bkgd, Npc2, Acadm, Degs1, Sf3b2, Cul3, Mgst1,
Dpys, Idh3g, Hsd17b1, LOC685548, Gatm, Use1, Rnf7, Apcs, Cltrn, Bri3, Dcxr, Sephs1, Rdh16, Kgd4, Tbce, Mpc1, Acsl1, Avpr2, Cdhr5, Uso1, Gask1b, Grhpr, S100a16, Ppp1cb, Tceal9,
Thada, Tmed2, Plrg1, Scoc, Kynu, Slc3a2, Hddc3, Rpl23, Bckdhb, Rab5if, Cth, Rpl32, Prdx2, Gpx3, Trappc2, Crocc, Prodh2, Tmem256, Cmbl, Tmem51, Marchf6, Hexa, Acsl4, Gsta2, Vnn1,
Wdr13, Fgf9, Clk4, Dhtkd1, Ces1c, Mrpl15, Cryab, Rpl6, Abhd17c, Pdzk1ip1, Adtrp, Hao2, Chd1l, Adh1c, Golga7, Acox1, Nedd8, Parl, Rnf5, Cwc27, Rnh1, C5h1orf210, Mcm3ap, Abcb6, Tmem14c,
Hmgn3, Cox5a, Mrps23, Cbr4, Ppm1b, Slco1a8, Gstt3, Krcc1, Ankrd13c, Slc22a1, Snx6, Fam98a, Fbxw11, Tfam, Arl5a, Mccc1, Slc25a3, Nae1, Thnsl2, Atp5f1a, Spp2, Tbca, Rheb, Usp3, Pgap6,
Selenbp1, RGD1564906, Txn1, Actl6a, Tmem41a, Smpd1, Mrps31, Fbln5, Ugdh, Odc1, Atp5mc2, Samm50, Emc10, Trir, Tle5, Atp5mf, Exosc4, Scd2, Eif5, Gstp1, Psmd11, Pyroxd2, Nipsnap1, Lactb2, Rps15,
C18h18orf32, Gnmt, Timm23, Apoc1, Rps19, Tst, Maf, Mrps5, P4hb, Tmem134, Psmb7, Mrpl16, Mrps7, Fmc1, Nr2f6, Rraga, Tubb4b, Cstb, Macroh2a1, Eif2s3, Atp5pb, Unc50, Pts, Crym, Acsm2,
Hp1bp3, Trappc6a, Cops4, Fdx2, Chkb, Stradb, Fads1, Tram1, Tgoln2, Csde1, Ints14, Psma6, Npm1, Ran, Fos, Hspa8, Mrpl17, Cops9, Dpp7, Tnfsf12, Iah1, Sh2b1, Hp, Kat2b, Zfp638,
Mrps25, Cox7b, Ppp1cc, Phb2, Amacr, Katnbl1, Hacl1, Zfp36l2, Wbp2, Canx, Rpl12, Irak2, Golga4, Angel2, Nsmaf, Anxa5, Hmgb1, Gstm1, Gsta3, Ahcy

Down-regulated or lower (305):
Acaa2, Acat1, Acss2, Acy1, Auh, Aifm1, Ak2, Ak3, Akr1a1, Akr1b1, Aldh3a2, Amfr, Anapc5, Anpep, Anxa1, Apoo, Arf4, Arid2, Arl2bp, Atp2b1, Atp5f1c, Atp5mc3, Atp5po, Atp6ap2, Atp6v0e2,
Atp6v1a, Atp6v1f, Bach1, Bag3, Bpnt1, Bsg, Btf3, C10h5orf15, C1qb, Ca2, Calb1, Calm3, Calml4, Camk2n1, Cavin3, Cbx6, Ccn2, Ccni, Cd74, Cdc50a, Cdh1, Cdkn1c, Cdv3l1, Cela1, Cfap20,
Cfl1, Churc1, Cib1, Cisd1, Clcnka, Clpx, Cmtr1, Cnn3, Col4a1, Col4a5, Col6a3, Commd8, Copz1, Cotl1, Cox7a2l, Cpd, Cryz, Csrp1, Cuta, Cxcl12, Dalrd3, Ddx6, Defb1, Dgkg, Dhrs11,
Dnaja2, Dpp4, Dstn, Dus1l, Dusp7, Echs1, Eef1b2, Eef2, Ehd1, Eif4a1, Eif4g2, Emc3, Epcam, Ephx1, Esd, Ethe1, Ezr, Fahd2a, Fbp1, Fbxo9, Fbxw5, Fkbp5, Fth1, Fuca1, Furin,
Fxyd2, G6pc1, Gabarap, Gal, Galm, Galnt2, Gc, Gclc, Gclm, Ggh, Glb1, Glrx3, Glul, Glyr1, Grn, Guk1, Haao, Hadhb, HIST1H4B, Hmga2, Hmgn1, Hsbp1, Hspa4, Hspe1, Ibsp,
Id2, Igfbp5, Immt, Inmt, Ip6k1, Isyna1, Ivd, Ivns1abp, Kank1, Kdelr1, Kiaa1191, Klf9, Klk1b3, Kmt5a, Krt7, Lamp1, Ldha, Ldhal1, Ldhb, Lmbrd1, LOC103690178, LOC302085, LOC690109, Lrp2, Lrpap1,
Lypla2, Lyz2, Mdh2, Mgp, Mif, Mmp14, Mrpl27, Mrpl30, Mrpl41, Mxd4, Napa, Nat8f3, Ndufa3, Ndufb10, Ndufb11, Ndufb5, Necap1, Nf1, Ninj1, Nlgn2, Nme1, Nme2, Nomo1, Nrep, Nsmce2,
Nudt16l1, Nudt4, Osbpl9, Osgin1, Pacc1, Pah, Palm2akap2, Park7, Pcca, Pccb, Pck1, Pcolce, Pdia3, Pex13, Pfdn5, Pgam1, Pgcka1, Pgk1, Plau, Podxl, Popdc2, Ppfia4, Ppp1r1a, Ppp2ca, Ppp2cb,
Prelid1, Prph, Prr13, Psat1, Psmc4, Psmd2, Psme1, Psme2, Psme4, Ptgds, Pttg1ip, Puf60, Pxmp2, Rab29, Rad23b, Rbis, Rbp1, Rela, Ren, Rin2, Rnf10, Rpl10, Rpl10a, Rpl29, Rpl39,
Rps10, Rps11, Rps20, Rps3a, Rpsa, RT1-Da, S100a1, S100a4, Scnm1, Sdcbp, Sdf4, Sdhd, Selenof, Serping1, Sert1, Slc19a1, Slc22a2, Slc25a10, Slc25a30, Slc3a1, Slc6a8, Slc7a12, Slc7a7, Smad5, Snrpb,
Snw1, Snx5, Sod1, Sorbs1, Sparc, Src, Srrm2, Stard10, Stat3, Stmn1, Sub1, Suclg1, Sult1a1, Sumo3, Swi5, Sypl1, Tacr1, Tagln, Tagln2, Taldo1, Tatdn2, Tff3, Tgm2, Thap4, Timm13,
Timm8a1, Tln1, Tmem150a, Tmem252, Tmlhe, Tnc, Tns1, Tpcn1, Tpm2, Tpm4, Tpt1, Trak1, Trappc1, Tsc22d1, Tsc22d4, Tspan3, Ube2b, Ubl3, Ubqln1, Umod, Vdac3, Vegfa, Vkorc1, Wbp1l, Wdr1,
Wdr83os, Wsb2, Xylt1, Ybx3, Zfx
